Organism: Homo sapiens
Source: Harmonizome dataset Tahoe Therapeutics Tahoe 100M Perturbation Atlas
Set type: drug perturbation
Association: gene-drug perturbation associations by differential expression of gene following drug perturbation
Measurement: gene expression by RNA-seq

Increased expression (100):
- FTH1 (ferritin heavy chain 1)
- PDE4D (phosphodiesterase 4D)
- CAV1 (caveolin 1)
- THSD4 (thrombospondin type 1 domain containing 4)
- PTPRM (protein tyrosine phosphatase receptor type M)
- FAM13A (family with sequence similarity 13 member A)
- MT2A (metallothionein 2A)
- RNF145 (ring finger protein 145)
- GCLC (glutamate-cysteine ligase catalytic subunit)
- SHANK2 (SH3 and multiple ankyrin repeat domains 2)
- BIRC3 (baculoviral IAP repeat containing 3)
- PTPN12 (protein tyrosine phosphatase non-receptor type 12)
- ANXA2 (annexin A2)
- AKAP13 (A-kinase anchoring protein 13)
- NAMPT (nicotinamide phosphoribosyltransferase)
- TBC1D8 (TBC1 domain family member 8)
- AHNAK (AHNAK nucleoprotein)
- TOP1 (DNA topoisomerase I)
- AKAP12 (A-kinase anchoring protein 12)
- TANC2 (tetratricopeptide repeat, ankyrin repeat and coiled-coil containing 2)
- H1-0 (H1.0 linker histone)
- LMO7 (LIM domain 7)
- CES1 (carboxylesterase 1)
- P4HA1 (prolyl 4-hydroxylase subunit alpha 1)
- AP1S3 (adaptor related protein complex 1 subunit sigma 3)
- MACF1 (microtubule actin crosslinking factor 1)
- GPRC5A (G protein-coupled receptor class C group 5 member A)
- DNER (delta/notch like EGF repeat containing)
- ATP1A4 (ATPase Na+/K+ transporting subunit alpha 4)
- SIPA1L1 (signal induced proliferation associated 1 like 1)
- B3GNT5 (UDP-GlcNAc:betaGal beta-1,3-N-acetylglucosaminyltransferase 5)
- ESYT2 (extended synaptotagmin 2)
- SCEL (sciellin)
- MAP4K4 (mitogen-activated protein kinase kinase kinase kinase 4)
- MAP2K1 (mitogen-activated protein kinase kinase 1)
- CD55 (CD55 molecule (Cromer blood group))
- SMURF1 (SMAD specific E3 ubiquitin protein ligase 1)
- WASF2 (WASP family member 2)
- ATP13A3 (ATPase 13A3)
- SMAD3 (SMAD family member 3)
- LHFPL2 (LHFPL tetraspan subfamily member 2)
- PITPNC1 (phosphatidylinositol transfer protein cytoplasmic 1)
- ANXA1 (annexin A1)
- ERRFI1 (ERBB receptor feedback inhibitor 1)
- SOD2 (superoxide dismutase 2)
- FRY (FRY microtubule binding protein)
- TPD52 (tumor protein D52)
- UBE2E2 (ubiquitin conjugating enzyme E2 E2)
- DSPP (dentin sialophosphoprotein)
- FNDC3A (fibronectin type III domain containing 3A)
- YAP1 (Yes1 associated transcriptional regulator)
- MT1X (metallothionein 1X)
- PABPC1 (poly(A) binding protein cytoplasmic 1)
- HELZ (helicase with zinc finger)
- PLEC (plectin)
- SBF2 (SET binding factor 2)
- KCMF1 (potassium channel modulatory factor 1)
- MCL1 (MCL1 apoptosis regulator, BCL2 family member)
- ACTG1 (actin gamma 1)
- LAMB3 (laminin subunit beta 3)
- DYNC2I1 (dynein 2 intermediate chain 1)
- PTPRJ (protein tyrosine phosphatase receptor type J)
- MCTP1 (multiple C2 and transmembrane domain containing 1)
- ROBO1 (roundabout guidance receptor 1)
- POTEF (POTE ankyrin domain family member F)
- TMEM165 (transmembrane protein 165)
- SRGAP1 (SLIT-ROBO Rho GTPase activating protein 1)
- RREB1 (ras responsive element binding protein 1)
- NCKAP1 (NCK associated protein 1)
- RAB7A (RAB7A, member RAS oncogene family)
- LGR4 (leucine rich repeat containing G protein-coupled receptor 4)
- FLNB (filamin B)
- BAIAP2L1 (BAR/IMD domain containing adaptor protein 2 like 1)
- NCOA3 (nuclear receptor coactivator 3)
- EFNA5 (ephrin A5)
- PER1 (period circadian regulator 1)
- STRN3 (striatin 3)
- SCNN1G (sodium channel epithelial 1 subunit gamma)
- ATP11A (ATPase phospholipid transporting 11A)
- ADAM17 (ADAM metallopeptidase domain 17)
- AP3S1 (adaptor related protein complex 3 subunit sigma 1)
- WDFY2 (WD repeat and FYVE domain containing 2)
- USP3 (ubiquitin specific peptidase 3)
- METTL9 (methyltransferase 9, His-X-His N1(pi)-histidine)
- S100P (S100 calcium binding protein P)
- PTPRN2 (protein tyrosine phosphatase receptor type N2)
- SEC31A (SEC31 homolog A, COPII component)
- UBE2E1 (ubiquitin conjugating enzyme E2 E1)
- MAML3 (mastermind like transcriptional coactivator 3)
- TPM3 (tropomyosin 3)
- RUNX1 (RUNX family transcription factor 1)
- SEMA4B (semaphorin 4B)
- POLR2A (RNA polymerase II subunit A)
- RNMT (RNA guanine-7 methyltransferase)
- ZFP36L1 (ZFP36 like 1 zinc finger CCCH-type)
- FNBP1L (formin binding protein 1 like)
- KDM6A (lysine demethylase 6A)
- ATP2B4 (ATPase plasma membrane Ca2+ transporting 4)
- HNRNPA2B1 (heterogeneous nuclear ribonucleoprotein A2/B1)
- DENND3 (DENN domain containing 3)

Decreased expression (100):
TXNRD1 ERO1A ASPH GAPDH STAT1 SEMA3C GBE1 DSCAM NDRG1 PTGS2 EIF2AK2 MAP7 RABGEF1 VOPP1 GOLGB1 ANKRD12 PPFIA1 STC1 KIAA1217 ZBTB20 LAMC2 JMJD1C DDX17 TBC1D22A VCL
SLC9D1 AGAP1 LRP1B NSUN6 EGFR CTNND1 SP100 PTPRD EXT1 PARP14 RAD51B ARIH1 NGLY1 ITGA2 PATJ SLC38A1 ELF3 TMTC2 PHLDA1 ELL2 GOLGA4 EYA2 HERC4 GPAT3 ST14
GPC6 PRKCE RPLP1 PAPOLA PRELID2 NR4A2 TMF1 REL AKAP9 RNF213 FZR1 NR3C1 IGFBP5 FAAH2 CPE YWHAZ IER3 USP53 PKM EIF1 BTG1 FTL SENP5 RPS2 CEP350
NHS GPHN KCNK1 PRRC2C TUFT1 PMP22 SMG1 B2M FRMD4B CLTC PLSCR1 NFE2L2 MYCBP2 RAB27B SCD ALCAM MYO9A PLOD2 AHR BPTF FNIP1 RIGI HOMER1 MGAT5 PTEN

Gene list: Rucaparib (phosphate)_NCI-H1573
Rucaparib (phosphate) perturbation in NCI-H1573 cell line (Tahoe Therapeutics)
